Organism: Homo sapiens
Source: Enrichr library LINCS L1000 Chem Pert Consensus Sigs
Set type: genes differentially expressed after treatment with a drug or compound
Resource: https://maayanlab.cloud/sigcom-lincs/#/Download

Up-regulated or higher (248):
ABHD17A ABHD6 ACOT7 ACSL1 ACTG2 ADAP1 ADCY1 ADGRG2 AKAP8L AMMECR1 ANPEP APOE AQP3 AREG ARHGEF3 ASAH1 ASPA ASPN ASS1 ATP11B ATP1A1 ATP6AP1 ATP6V0B ATP6V0C ATP6V0D1
ATP6V1D ATP6V1E1 ATP6V1F ATP8A1 ATXN1 BCAP31 BCL11B BHLHE40 BHMT BSG C1QTNF3 CA11 CA12 CADM1 CALB1 CAPG CAPN2 CCDC198 CCL5 CCNB1IP1 CD1D CD36 CD3D CD8A CDC25B
CDH16 CDS1 CHAC1 CHN2 CHSY1 COBLL1 COL14A1 CPE CRABP2 CST7 CTSH CXCL14 CYP1B1 DDAH1 DEGS1 DENND2D DNASE2 EBP EGR3 EMX2 ENC1 ENOPH1 EPCAM ESRP2 EVI2A
EVL FAP FBLN1 FCMR FDFT1 FGF13 FGFR3 FRZB FXYD2 FZD5 GALNT11 GAS7 GDF15 GEM GGCT GM2A GMDS GNPDA1 GPC3 GPNMB GPR137B GSE1 HAT1 HERC6 HMGB3
HMGCR HOPX HOXC6 HS1BP3 IDE IDH2 IFI6 IFITM1 IL17RB IL18 IMPA2 INAVA INSIG1 IRF9 ISG15 ITGB1BP1 ITM2A KCNJ15 KCNK1 KIAA0753 KLRK1 KRT1 KRT8 LCK LGALS2
LGALS3 LGR4 LPIN1 LRP2 LYN MAFB MAP7 MAST2 MBP MFAP4 MFSD12 MIPEP MMD MMP19 MOSPD1 MREG MSMO1 MXRA7 MYCN MYH11 MYOF NCK2 NELL2 NFATC3 NPIPB3
NPTX2 NPY1R NRGN NRP1 NSDHL NSMAF OAS1 OSBPL10 P4HTM PDK3 PDZK1 PEG3 PI4KA PLA2G7 PLCB1 POLR1D PPIB PPM1H PRDX2 PRKCH PRR5 PTGER3 RAB11FIP2 RAB4A RAP2A
RASGRP1 RCAN2 RGS1 RIMBP2 RNASE1 RNF125 RNF167 RPL10 RPS4Y1 RPS5 RRAGD RRS1 S100A7 S100A8 S100A9 SCD SDC1 SELENOP SEMA3F SERPINA1 SERPINB5 SFN SFRP1 SGMS1 SH3YL1
SHC1 SHMT2 SLA SLC1A3 SLC25A6 SLC27A2 SLC37A4 SLC7A8 SLCO3A1 SLCO4A1 SLIT3 SMPDL3A SNRPB SNX10 SPINK5 SPINT1 SPON2 SPRR1B SPRY2 SQLE SQOR SSR4 SULT1C2 SVEP1 TAGLN
TARP TBC1D16 TBC1D9B TECR TGFA THBS2 TIAM1 TKT TM7SF2 TMT1A TNFAIP8 TOX3 TPSAB1 TPSB2 TRPM4 TSPAN4 UPP1 VAT1 VSNL1 WIF1 WT1 ZNF586 ZNF91

Down-regulated or lower (248):
ABCB6, ADAM23, ADGRE5, ADI1, ADO, AHNAK, AKR1B1, AKR1C3, ALOX5, ANGPT2, AQP4, ARL4A, ARNT2, ASPM, ATF7IP, BIRC3, BMP7, BRINP3, C1RL, C1S, CA2, CABYR, CAPNS1, CCDC91, CCT5,
CD55, CDKN1B, CEBPG, CFH, CHI3L2, CHPT1, CLIP2, CLNS1A, CNN3, COCH, CP, CPS1, CPT1A, CRIP1, CXCL10, CXCL13, CXCL2, CXCL5, CXCL8, CYBB, CYBRD1, CYTL1, DDX47, DEPP1, DERA,
DIRAS3, DMD, DNAJA3, DNAJB2, DTNA, ECI2, EDEM1, EFEMP1, EIF3K, ETNPPL, EXT1, EYA2, FAM107A, FAM50B, FEM1C, FOXO1, FXYD3, FXYD5, GAB2, GABARAPL1, GADD45B, GALC, GALNT7, GBP1, GLCE,
GRAMD1C, GRK5, GSDME, GSPT2, GSTM3, HACD1, HAS2, HBE1, HEBP1, HK2, HLA-DQA1, HLTF, HOXB7, HSD17B2, HSP90AA1, HSPA2, HSPA4, ID1, ID3, IGFBP2, IL13RA2, IRF1, ITPRID2, JAK1, JCHAIN,
KDM3A, KLF2, KRT5, KRT7, KYNU, LAMA4, LBP, LTBP2, LTF, LY75, MAGEA4, MAMLD1, MAOB, MARCKSL1, MCAM, MECOM, MEIS2, MKRN1, MSN, MT1H, MT1M, MT1X, MTA1, MYBPC1, MYCBP,
NAMPT, NCK1, NDRG1, NDRG4, NID2, NME4, NOX4, NR3C2, NR4A2, NRIP3, NT5E, OPN3, OPTN, OXTR, P2RY14, PAPSS2, PARP12, PCDH9, PDE4A, PFKFB3, PGGHG, PHLPP1, PI3, PIP, PIP5K1B,
PLAC8, PLEKHA5, PLK2, PLOD2, PLSCR4, PMP2, POLR2I, PON2, PON3, POU4F1, PRAME, PRKAR2B, PRKCA, PRKD3, PRPF4, PRSS21, PSIP1, PSMD5, PSME4, PTBP2, PTP4A2, PTP4A3, PXDN, RAG1, RANBP6,
RASL12, REEP1, RELB, RFTN1, RHOB, RND3, RUBCNL, S100A10, S100A6, SCGB1D2, SCGB2A1, SERPINA3, SERPINA5, SF1, SH3BGR, SIK1, SLC26A3, SLC35G2, SLPI, SMAD1, SOCS2, SORD, SPAG16, SRI, SSPN,
STAG3, STAR, STEAP3, STK32B, STK38L, STRAP, SUSD5, SYBU, TBC1D4, TBCB, TCF4, TCIM, TCL1A, TCN1, TENT5A, TFPI2, TFR2, TGM2, TIMP1, TMCO6, TMEM158, TMEM255A, TMOD1, TNFAIP2, TNFSF10,
TPI1, TPTE, TRAPPC3, TREM1, TRIP13, TRIP6, TSPAN12, TSPYL5, UAP1, UCHL1, UCP2, UGCG, UGT2B28, VAMP1, VIM, WASL, WBP11, WNT5A, YBX3, YTHDF1, ZEB1, ZFP36L1, ZIC1

Gene set: LIVF001-018
